Screen: Cell-essential genes in ARH-77
Species: Homo sapiens
Database: BioGRID ORCS
Description: Genes with a Scaled Bayesian Factor (BF) greater than 0 were identified as fitness genes (hits) for this cell line in this CRISPR screen. The modified BAGEL analysis computed gene-level BFs by the sgRNAs by averaging them instead of summing them. A 5% FDR threshold was used.
Cells: ARH-77 (B-lymphoblastoid cell line)
Setup: Timecourse, 14 Days
Phenotype: cell proliferation
Library: Human CRISPR Library v.1.1 (CRISPRn, knockout, Cas9)
Format: Pool, negative selection
Genes scored: 17995
Analysis: BAGEL
Hit criterion: Score.1 (Bayes Factor) > 0.0
Study: Behan FM (2019), PMID 30971826

Hits (1630):
YRDC YARS1 XAB2 WEE1 VPS25 USP18 UBL5 UBE2M UBE2I UBA52 POLR1F TUBB TOP2A THOC2 SRSF3 SRSF2 SRP54 SRP19 SNRPG SNRPF SNRPE SNRPD3 SNRPA1 SMU1 SF3B5
SF3B3 SF3B6 SCD SARS1 RUVBL2 RTF2 RRM1 RPSA RPS7 RPS4X RPS3 RPS29 RPS28 RPS25 RPS23 RPS21 RPS20 RPS19 RPS18 RPS15A RPS15 RPS12 RPP21 RPLP0 RPL6
RPL5 RPL37A RPL34 RPL31 RPL30 RPL26 RPL23 RPL21 RPL18A RPL15 RPL13 RPL12 RPL11 RPL10A RPA3 RPA1 RGPD6 RBPJ RBM14 RAN QARS1 PUF60 PSMG4 PSMB3 PSMB1
PSMA7 PSMA6 PSMA3 PSMA2 PRPF38A PRPF19 PRELID1 PPWD1 PPP2CA POLR3B POLR2L POLR2A POLD1 PMPCB PLK1 PHF5A PHB2 PHB1 PFDN6 PAFAH1B1 NPIPA5 NMNAT1 SNU13 NEDD8 NAMPT
NAA38 MIS12 MAGOH MAD2L1 LSM5 LSM3 LSM2 LRR1 KIF23 ISCU HNRNPL HMGCS1 H2BC7 HINFP GTPBP4 FAM86B1 ERH EIF1AX EEF2 DTYMK DTL DNM2 DHDDS DBR1 CSE1L
INTS11 CPSF3 COPB2 CKAP5 CFL1 CDC27 CCT3 BIRC5 BCL2L2-PABPN1 AURKB ATP6V0C ARL2 ADSL ACTL6A ACSL4 ABCE1 NCBP2 EFTUD2 SNRNP200 EIF4E SUPT16H ORC6 AP2M1 XRCC6 USP39
POLR3A GPN2 FAU SACM1L RCC1 CPSF2 CDC16 ARFRP1 WDR33 EIF3F KAT8 SNRPD1 RPS11 NARS1 ANAPC10 CRNKL1 TONSL PPIL2 H2BC3 PCBP1 ATP6V1B2 GGPS1 PCNA RFC5 DDB1
RBMX SF3A3 YJU2 EIF6 RPL27A ATP6V1A ATP6V0D1 RPL36 RPL32 CCT6A PRMT1 PAK1IP1 SS18L2 TOMM22 SLU7 IKBKG RPL7 POLR2F PPP4C LCE1E IARS1 ALG1L1P SAP30BP RSL24D1 RPL7A
SPC24 SF3B4 CHMP2A MED6 NELFCD SPOUT1 ESPL1 DDX47 COPB1 SPC25 EIF2S3 NAA50 TSLIG1 VPS28 WDR77 CLP1 ATP2A2 RPS14 RPL38 COPG1 CDK1 PKMYT1 GTF2E1 PPAN SF3B2
MARS1 POLR3H NUTF2 KPNB1 HNRNPK DAD1 POLR2G ATP5F1D SKIC8 MED31 WDR82 MAT2A SOD1 EIF3B VPS45 CDC42 ATP6V1C1 DHX9 PSMB4 RPL3 RPP25L HEATR1 RPS16 POLR2K EEF1A1
CDS2 KIN TUBA1B SUPT5H PRELID3B DHFR EIF4A1 NOP16 LSM7 WDR75 PRIM1 GINS2 RPL36A PRPF8 SUPT6H CDC7 RPS8 PSMC6 TUBG1 POLR2B FBXW11 RACGAP1 RIOK1 SF1 BUD23
DDX54 LAS1L GTF2A2 MAK16 VCP CCT8 TRNT1 TTC27 COPS5 RPF2 CENPA CDIPT DARS1 TOP3A VPS53 TRAPPC3 BCAS2 U2AF1 SEC61A1 PSMC3 SNRNP27 GNL3 RPP14 RRN3 NUP85
VARS1 POLR2C TRMT112 RPP38 VPS52 SNRPD2 CDC23 CCNK FDPS AQR NIFK CENPK SMC4 PSMC2 NUP88 PPP1R7 EIF5A RPL13A ERCC3 POLR2D RPL23A TBCB MCM7 GMPS RPLP2
UXT NAT10 BRF2 CLTC TINF2 PLK4 CARS1 GPN1 HSPA8 NAPA NCBP1 CFLAR RPAP1 ACTR2 NUBP1 CENPM RPL8 AP2S1 H2AC14 MCM3AP WDR43 KIF11 MCM5 SEC13 EXOSC6
DKC1 SAMM50 BUB3 RBBP4 EIF2B5 TPT1 MED11 SYMPK ATR CINP PFN1 PSMA5 COPS6 TSR2 PRPF38B WDR18 SSU72 FLCN SNW1 PSMA1 GUK1 KRTAP5-10 PSMB6 ARPC4 DYNC1I2
NOP58 RIOK2 SCAP NSF FPGS EIF3D PRC1 GTF2B RAD51 DDX49 SKP1 SAE1 RPL17 RPS27A RRS1 MED20 EIF3A RSL1D1 TSR1 RAE1 CTCF SRSF7 TRAPPC1 METTL16 TXNL4B
GINS1 SBDS RPL7L1 UTP4 EIF1 TAF1B PMF1 ECD RBBP5 PSMD6 DUT CHEK1 MDN1 CDK9 ARMC7 ACTR10 CDK7 KARS1 ELAC2 UFD1 EMC7 TPR RPL22 RPL19 ATP6V1E1
CENPW IGBP1 INTS9 SDAD1 METTL14 PCID2 VIRMA RARS1 PSMD12 GEMIN4 PCBP2 MTREX EIF3I DNMT1 MFN2 CENPN PCYT1A SRSF1 PAM16 UBTF PSMD2 XRN2 ACTR6 ELOB RBM39
LONP1 TUT1 PPP1R11 ATP6V1H NUDT21 SNRNP25 RANGAP1 THOC7 RPA2 LARS1 POLR3F NSA2 POP1 MPHOSPH10 SART3 DDX20 GEMIN6 NUP160 FARSB NSL1 TANGO6 EAPP SMC6 NUF2 PRPF4
U2AF2 UTP15 POLR2E ADAR SSRP1 EIF2B2 ALYREF LSM4 HAUS3 PRMT5 MEPCE ERCC2 CCNA2 ANAPC1 TPX2 HAUS6 RPL4 RPL14 PPP1R8 INTS4 NRF1 WDR1 HJURP DDX59 POLR1C
HAUS1 RFC2 CTDP1 CIAO3 ATP1A1 RPS13 OGT EIF2B4 SEC61G LTO1 ARCN1 GSPT1 AARS1 RAD1 GMPPB CDC20 EIF4A3 MCM2 CDT1 SRBD1 SDE2 EXOSC7 PWP2 EIPR1 CSTF3
DDX56 GFPT1 COPZ1 ANKLE2 USP5 HCFC1 ZNG1C TFRC TMED10 WDR3 HAUS4 ZNHIT2 POLR2H COPA MED4 TUBGCP4 DHX15 TRAPPC8 RPP30 DNAJA3 NUP133 NEDD1 RPL18 ARL1 SPDL1
EIF3CL CHMP6 RPS5 RFC4 EXOSC9 DGCR8 SCFD1 TBCD RPAP2 PSMA4 RACK1 MVD SYS1 RPLP1 RRM2 PTPN23 SSX2 UPF2 ATP5F1C IMPDH2 SNRPB WARS1 CMTR1 ABCB7 ETNK1
COPE NHP2 FECH FBXO5 INTS8 SH3GL1 UTP11 H3C13 TICRR SNAPC3 RFC3 SREBF2 POP5 PPA1 MBTPS1 TIMM13 GTF2H2 CMPK1 NRBP1 SEH1L ECT2 CENATAC THOC1 ADSS2 DHX16
CRCP CDC123 RFK NOL10 TXNL4A CDC5L PSMD13 NOL9 ALG2 DNAJC11 ARPC3 ILF2 H3C14 SNF8 RASA4 MFAP1 URI1 TOP1 DSN1 NUP93 TNPO3 GABPB1 DYNC1H1 UBA1 POP4
CHAF1B PSMD14 RAD17 PPP1CB RIC1 CCT2 MCM6 CEBPZ NDE1 CTNNBL1 AAMP IPO13 RUVBL1 RPS9 PFDN2 SYK FARSA INTS2 TUBGCP3 SF3A1 SF3A2 VPS16 TTK DLD PPIA
PRAMEF6 UROD RABGGTB SDHC LSM10 TARDBP XRN1 DDX18 RBX1 KANSL3 SUMO2 SRSF11 PSMG3 DONSON NVL AK2 ATP6AP1 UTP20 H2BC21 TAF1C TTC1 TRIAP1 RNGTT BCCIP POLR2I
MYC STRAP SF3B1 NUP153 NMD3 TAFAZZIN EXOSC2 DDX10 ARIH1 U2SURP TFIP11 RABGGTA FIP1L1 LAMTOR2 ATP6V1F INCENP UPF1 THOC5 RPS6 DHX37 NOP56 SNRNP70 LSG1 COX17 AFG2B
CPSF6 PMF1-BGLAP HNRNPH1 LCE1A DHX8 RBM17 CHUK MRPL34 WDR7 SLC9B1 GTF3C5 RPL27 PSMD11 MTHFD1 THOC3 729574 NRDE2 NAE1 SLC7A1 RBBP6 TMA7 RRP1 ZPR1 FNTB SLC35B1
CLNS1A RNF20 PDPK1 VMA22 ZCCHC9 PSMB2 GTF3C1 SRCAP PSMD3 RCL1 H2BC4 UBA2 KANSL2 DDOST NOL7 ZBTB35 CDC45 UTP25 GET3 ALG1 HUS1 BYSL PES1 CWC22 CCT7
VPS54 TBC1D3F PPP1R10 CCNH TIMELESS SAP18 ATP6V1D RPL10 H2BC9 WDR70 NCAPH SNAPC4 TRAPPC11 LETM1 POLR1B SMC5 HAUS7 SENP6 RAB6A CHCHD4 ENY2 PISD DHPS GGTLC2 WDHD1
LUC7L3 KIF18A GRPEL1 TAF1A RPL35A BRIX1 HNRNPM WDR36 TIMM10 FH PPIL4 NOC2L CHAF1A AFG2A TBP MBTPS2 MYBBP1A ACO2 PRPF40A COPS2 ISY1 ACTB PDRG1 HAUS5 YAE1
RINT1 PREB ALG11 TOMM40 RRP9 TARS1 IMP4 MED17 CHCHD3 TACC3 PGS1 TAF1 POLA2 JTB CDC37 GTF3C2 SMC1A NELFB GTF2F2 WDR24 DMAP1 POLR3K TELO2 ORC4 SMG6
GPX4 CBFB PFAS ISG20L2 ATRIP CDK11A POT1 NOM1 BRF1 CACTIN ATP6V1G1 RMP64 SEM1 PCYT2 UROS TSC2 OIP5 ACTR3 SLC20A1 AIRIM GOLT1B PPP1R12A SFPQ SMC3 RRAGA
TIMM9 EIF3G RNF113A WDR46 POP7 MED21 USPL1 CNOT1 ORC3 ABT1 NKAP TRAPPC2 EMC1 XPO5 MAX EIF2S1 CSNK2B TAF6 H2BC13 MCM3 USP17L5 CD19 SRP68 SYF2 GTF2H2C
NCAPG DCTN3 VPS41 ILF3 KRTAP4-11 SNAPC1 DYNLRB1 DDX41 GARS1 TP53RK GART GPKOW SRRT NUS1 NAA15 H2BC15 POTEI ELOC EIF3C MRTO4 XRCC5 PELP1 PEX13 ATXN10 UQCRC2
RPE KRTAP9-4 PDCD7 EMC3 CLSPN TRAPPC5 SRSF10 BUD31 SPCS3 PRAMEF5 PSMD4 GEMIN7 NAA20 PNPT1 EIF5 VPS50 PSMD1 EXOSC4 GEMIN8 NPLOC4 NUP205 POLR3C FCF1 DAP3 RBSN
RAB5C RNPS1 LIN52 GABPA LAGE3 YEATS4 ARF4 RAMAC RER1 POMP MASTL NSMCE2 MIOS SASS6 MTBP RPAIN H3-4 HNRNPU CPSF1 TRPM7 DHFR2 IPPK TUBA1C KRTAP5-6 PSMB7
GPS1 GPN3 UBA3 TAF10 MMS22L NOP10 TSG101 PEDS1-UBE2V1 PHGR1 UQCRQ MVK INTS3 CDC73 SSB H2AC6 INTS5 POLD3 EXOSC5 POLE NDUFC2-KCTD14 RPS24 NDC1 AFG3L2 PHAX ARGLU1
TXN MAP3K7 DR1 CFAP298 NUP98 PLA2G10 ACLY NOL6 SNAPC5 RBM25 WAC TCP1 PRPF6 HAUS8 BAP1 VPS18 TRMT5 TUBGCP6 UBB ANAPC2 UTP23 TPI1 MRPS14 KRTAP5-11 CFAP20
MMGT1 MT1E NUDC RPF1 FDX2 RNMT EXOSC8 SBNO1 PAF1 DPY30 PEDS1 SRP9 SARS2 BANF1 RRAGC IFITM3 DCTN5 SPDYE1 CENPC PRPF18 ANAPC4 RNASEK H2AC17 NLE1 BMS1
MZT1 HYPK KAT7 TTC4 RBMX2 TRIM49D1 YBX1 HDAC3 PSMD7 PWP1 GTF2F1 NUP214 IQCB1 POTEM TCOF1 BATF EXOSC3 NAA10 PPP3CB RFT1 PABPN1 TMX2 UBAP1 MCRS1 CCT5
DROSHA CRLS1 EEF1G BRD4 MED7 WDR25 GTF2A1 SPRTN GTF3C4 SMNDC1 NDC80 YKT6 EIF2B3 GAK CHERP COG1 LSM6 ANAPC5 CDC6 CCDC12 USP37 COG3 NOP53 POLD2 WDR12
HNRNPC TRRAP DNAJC8 SNAPC2 NUP43 CCDC59 ESF1 DNAJC17 OPA1 NFS1 ERVW-1 NSMCE1 DPH3 PDCD11 RAD21 RAB1A ASH2L GTF3C3 RANBP1 POM121C WDR5 SNRNP48 MCM4 DDX27 PTPA
MIS18BP1 GTSE1 GRWD1 EIF3M NPAT KRR1 MRPL10 NASP ZNG1A GBF1 LYRM4 PRP4K OSGEP CHMP3 SRPRA SNRPC MAGED4B PGGT1B EIF4G1 MED28 RPL35 GTF2H1 NOP9 MGAT1 COPS3
DHODH FNIP1 STX18 POLR1A GOLGA6A NHLRC2 IFNA4 RTCB HTATSF1 H2BC11 UGT1A5 POLA1 FKBP1A GINS4 ZNF143 INTS7 YTHDC1 SETD1A FNTA PRKRIP1 PAX5 NUP107 SDHB INTS1 NDUFB3
ABCF1 GEMIN5 NAA25 NUP155 NOP14 CTC1 CYCS CSTF1 RPS2 NUCLEOLIN BET1 GAPDH NFYB FAM32A LCMT1 FSAF1 NOL12 ZNF407 AKIRIN2 NUBP2 LTF RPAP3 TOMM20 DCP2 UQCRFS1
CAD NELFA DAXX NEK1 DHX36 PITPNB EMC2 ZNF431 SMARCA5 PPA2 SNRNP35 RGP1 CDC26 INTS10 RAB14 ZBTB17 MED29 RRP15 FAM133B AP3B1 COX19 TTI2 SURF6 ELOF1 GNL3L
IMP3 SKA1 TBCA INO80B MED22 ATF4 NMT1 EIF5AL1 MED30 HGS MED9 SPCS2 RAB18 VPS37A YY1 SPRING1 GNL2 SLBP DDX39B ARF1 HSPA5 BCS1L MRPL23 LCE3D VPS51
EEF1B2 IL10RA RBMXL1 SGO1 EXOC1 SMG1 VMA21 POLR1H RNF103-CHMP3 MED12 TYMS IDI1 NIP7 NCAPG2 INO80 TTI1 DLST RBM8A CENPI GPR107 LAMTOR1 SNX6 NFYC PSMC1 UBE2L3
PMPCA RRP7A DDX52 CUL3 ACTR1A PPP1CA KNL1 COPS4 LCE1F DNAJC9 UBE2NL STRIP1 AHCTF1 CAPZB KDSR TUBGCP2 ZC3H8 TMA16 PSMC4 RPS19BP1 PDCD2 H2AC12 KRTAP9-2 CIAO1 SUPT4H1
VPS8 IMMT UTP14A EBF1 GGTLC1 HSPE1 TAF8 DDX24 NUMA1 COX20 NUP50 PTTG1 RNPC3 ATP6AP2 NGDN NUP54 PGD FAM91A1 DNLZ ACTR8 SLC25A40 YWHAE URB2 GMNN BUB1B
MRE11 EIF3L MYBL2 IKBKB FAM133A MTOR ATP6V0B TAMM41 UBE2V1 TRAPPC13 TMSB4X NPM1 MAD2L2 WBP1 RPL37 HARS1 AHCY DCPS OGDH MPHOSPH6 UCHL5 ZCRB1 CCDC77 FUBP1 COX6B1
PA2G4 MRPS10 CHMP5 PLRG1 UNC50 POLR1D VPS29 CIAO2B POLR3E SDHD ZNF335 CIAPIN1 POLE2 9142 CUL1 USP8 NUCKS1 SMC2 KRTAP4-2 USP7 UBE2D3 GOSR2 CCT4 MAP2K4 FAM50A
VCY ITSN2 RNF168 SUDS3 RAB1B VMA12 DNTTIP2 MRPL17 MAGED4 EGR2 INTS15 F8A3 EPRS1 ELP3 COMMD3 TIPIN RNF31 CDCA8 SFSWAP NDRG3 VPS36 EIF2S2 PRPF3 COG7 TADA2A
TUBG2 IFNA5 SP110 PGAM4 MAU2 MED10 ATP5MG GINS3 VDAC2 ELP4 ATP5MJ DDX46 KRTAP5-1 MRPL36 NXF2 PNISR PPP2R3C PPIAL4G KRTAP5-7 ATIC NUP62 LIN9 ALAS1 NACA UPK3BL1
SRSF6 SMARCB1 BOLA3 CLASRP RPS10 BANP PCF11 RBBP8 TFAM CEPT1 SNAPIN HYOU1 H2BC6 UVRAG AURKA PLGLB2 COPS8 TRMT6 ORC5 RHEB HEPN1 EPS15L1 TGFBRAP1 BOP1 SCAF1
TRAF6 RAD9A RNF40 NBAS SVBP BRI3 EMC6 SUGT1 BUB1 H2AC7 KIF4A EIF3J MED27 SLC7A6OS CDK2 VCX2 EXOC5 BNIP3 UQCRC1 NSMCE3 RMP24 RGS13 SPANXA2 WNK1 BTAF1
FIS1 PKM AATF HSD17B12 NCAPD3 FCHO1 ING3 SETD5 FCGR1BP TBL3 TIMM29 DHX38 RBM19 TKT MRPL39 ELP2 RPP40 CHMP4B RBM42 CHKA RTF1 PPP2R2A CENPL CCDC86 TOPBP1
VPS72 TAF7 KISS1 ICE2 TFDP1 JUNB TIMM50 NOL8 RRP36 BRD8 NOPCHAP1 THOC6 TBC1D23 GPSM3 MRPS21 ALG13 CMTR2 RPL24 RHOQ CWF19L2 MCMBP FAM86C1P CNOT9 OLA1 TBCE
DCTN2 CNOT7 IDH3A TRMT61A AP3S1 GTF2IRD2B GOLGA1 ATAD1 CENPT H2AC16 SRFBP1 LILRA6 ZNF486 PICALM FLII KCMF1 RANBP2 BUD13 BLOC1S6 TPRKB SNRNP40 MRPL41 VPS35 ACTG1 H2AJ
PDCD5 SMS EIF3E XRCC2 SLC25A25 MRPS18A ZNF181 H2BC8 MRPL19 LDHA GTF2H3 ARPP19 CRCT1 TAF2 ADAT3 DICER1 MIS18A SSBP1 ESS2 LLPH IER3IP1 CRIPT RBM10 TSEN54 OTOP1
SNX1 ALG14 GTF2E2 MPHOSPH8 CARM1 HCCS SMG5 MRPS11 H2AB1 TGS1 NELFE CD3D HMGA1 METTL3 YJU2B MRPL37 FAR2 UBXN4 LGALS7B SELENOI ATL2 RBM15 ZFAT TSEN34 ISCA2
MRPS25 CIAO2A TRA2B DAZL DUXA AGR3 PEX1 SUCLA2 GET4 BTF3 ARPC2 GSK3B BARD1 ZNF207 BAK1 TMEM167A DEFB129 ANKMY2 SELENOT PTMS EBNA1BP2 TIPRL CLTA PRPF39 RPTOR
COX5A GOT2 TUBGCP5 MCM10 PPP4R2 TMEM183A UQCR11 VBP1 ZWINT PPP2R1A SCGB1C1 FERRY3 H4C14 METTL15 DSCR4 H2AC18 EHMT2 CFAP47 KANSL1 TCEAL3 EFL1 RAD51C NOC3L ZMAT5 BCLAF1
PNKP NCOA6 KRTAP5-5 UTP18 EIF3H
